LJP005 A549 24H-HG-5-113-01-10
Homo sapiens, Enrichr library LINCS L1000 Chem Pert

Set type: genes differentially expressed after treatment with a drug or compound
Resource: https://clue.io/

Up-regulated or higher (186):
ABHD4, ADAMTS5, ADO, ALB, ANGPTL2, ANKRD10, APBB2, APPBP2, ATM, ATMIN, AVIL, BAG5, BCL10, BLNK, C3, CADM1, CAMLG, CASP1, CBR3, CBS, CCL4, CCL5, CCL8, CCNB1IP1, CCND2,
CHERP, CLEC11A, CLEC2B, CNOT4, COL15A1, COPG2IT1, CST3, CTSC, CUX2, CXCL10, CXCL11, CXCL8, CXCL9, DACT1, DEFB1, DHRS2, DIS3, DSP, DUSP6, DUSP7, EFNA1, EGFR, EGR1, EGR2, EIF2S3,
EIF3E, EIF4B, EREG, EVI2B, EXOSC4, F13A1, F3, FAM110B, FAXDC2, FCGR1BP, FGL2, FLRT2, FOSB, FOXO1, FOXO4, FRS2, GAB2, GADD45A, GADD45B, GALNT3, GAS2, GAS6, GCLC, GLUL, GNA13,
GOLGA8H, GPM6B, GPR183, GRAMD2B, GZMA, H1-2, H2AC25, H2BC21, H2BC5, H4C8, HHEX, HSD17B2, IDO1, IFITM1, IGBP1, IGFBP7, IL1A, IL1B, IRF1, IRF8, ISG15, JAM2, JMJD1C, KRT17, KRT23,
L1CAM, LAMP2, LITAF, LMO4, LOX, MAFB, MAFF, MED17, MEX3C, MT1E, MT1X, MXRA5, MYCN, NCAM1, OLFM1, OLFML2A, PBX3, PCDH7, PDE2A, PDZD2, PEG3, PER2, PGLS, PHACTR4, PLEKHO1,
PMAIP1, POLR1D, POSTN, PTCH1, PTPRO, PYCARD, RAC2, RALGDS, RAP2C, RBM15B, RIPK2, RNF24, RPL28, RPL31, RSBN1, RSL1D1, S100A2, SAT1, SCG5, SCGB2A1, SDC2, SEC24A, SELENOP, SEMA3B, SFRP1,
SFRP4, SIRT1, SLC1A3, SLC30A1, SLC39A14, SLC39A6, SMNDC1, SNAI2, SNHG32, SOD2, SOWAHC, SSR4, STC2, SYT11, TCF4, TICAM1, TMEM59, TMT1A, TNNT1, TPP1, TSKU, TSPAN7, TUFT1, TWIST1, UBL3,
UFM1, ZBED2, ZBTB35, ZBTB43, ZCCHC24, ZFP36L2, ZNF165, ZNF211, ZNF264, ZNF304, ZNF91

Down-regulated or lower (159):
ACTR2, ADAM10, AGR2, ALCAM, ALDH3A2, ALOX5, ANP32E, ANXA7, APOBEC3B, AQP3, AURKA, BNIP3L, C2CD5, C4BPA, CALM3, CALR, CASP7, CCNA2, CCNB2, CCT5, CD55, CDC25A, CDC25B, CDC45, CDK1,
CEACAM5, CEACAM6, CENPS, CENPU, CEP55, CETN3, CIT, COL1A2, COL3A1, COL6A3, CSNK1A1, CYB5A, CYB5R2, CYP1B1, DAPK1, DCN, DKK1, DLD, DLGAP5, DNAJA3, DUSP1, DYNLT1, DZIP3, ECT2, EIF5,
ELAVL1, ELF3, EML4, ENO1, EXO1, FABP7, FANCI, FEZ2, FGG, FLRT3, FZD7, G3BP1, GJA1, GNG11, GSTA4, GTF2A2, HBB, HMGCS1, HMMR, HOPX, HPGD, IGFBP2, IGFBP4, JCHAIN, KCNJ15,
KIF11, KIF15, KPNB1, LBR, LRP2, LSM5, LTF, LUM, LXN, MAD2L1, MAL, MALL, MAPK1, MARCHF6, MEIS2, MSH2, MTCH2, MTRR, NAE1, NEBL, NEK2, NEK7, NIBAN1, NMI, NR2F1,
NTS, NUP37, NUP88, ODC1, P3H2, PAPSS2, PBK, PDHX, PDS5A, PLBD1, PLK1, POLE2, PREPL, PRPSAP2, PSIP1, PTBP1, PTGDS, RAD51AP1, RAP1GAP, RASA1, RFC3, RFC5, RGS2, RPAP3, RRM1,
RRM2, SCRG1, SDC1, SFTPB, SFTPC, SHCBP1, SLC16A3, SLC1A1, SLC47A1, SMAGP, SMC2, SNAP25, SPC25, SPINK5, SRGN, STOM, SUCLG1, SVIL, TAGLN2, TBC1D4, TFDP1, TFPI2, TM4SF1, TOP2A, TPM1,
TPM4, TSPYL5, UGDH, UNG, UQCRC2, VCP, VRK1, WDTC1, YKT6
